Gene list: IFNG-MCF10A
Species: Homo sapiens
Database: Enrichr library LINCS L1000 Ligand Perturbations
Set type: genes differentially expressed after treatment with a ligand
Resource: https://clue.io/

Up-regulated or higher (138):
- AIM2 (absent in melanoma 2)
- APOBEC3G (apolipoprotein B mRNA editing enzyme catalytic subunit 3G)
- APOL1 (apolipoprotein L1)
- APOL3 (apolipoprotein L3)
- APOL6 (apolipoprotein L6)
- ATF3 (activating transcription factor 3)
- BST2 (bone marrow stromal cell antigen 2)
- BTN3A1 (butyrophilin subfamily 3 member A1)
- BTN3A2 (butyrophilin subfamily 3 member A2)
- BTN3A3 (butyrophilin subfamily 3 member A3)
- C1QB (complement C1q B chain)
- C1S (complement C1s)
- CASP1 (caspase 1)
- CASP7 (caspase 7)
- CBR3 (carbonyl reductase 3)
- CCL2 (C-C motif chemokine ligand 2)
- CCL4 (C-C motif chemokine ligand 4)
- CCL5 (C-C motif chemokine ligand 5)
- CCL8 (C-C motif chemokine ligand 8)
- CD74 (CD74 molecule)
- CFB (complement factor B)
- CTSS (cathepsin S)
- CX3CL1 (C-X3-C motif chemokine ligand 1)
- CXCL1 (C-X-C motif chemokine ligand 1)
- CXCL11 (C-X-C motif chemokine ligand 11)
- CXCL9 (C-X-C motif chemokine ligand 9)
- CYP4B1 (cytochrome P450 family 4 subfamily B member 1)
- DDX3Y (DEAD-box helicase 3 Y-linked)
- DDX60 (DExD/H-box helicase 60)
- DUSP6 (dual specificity phosphatase 6)
- EIF1AY (eukaryotic translation initiation factor 1A Y-linked)
- EIF2AK2 (eukaryotic translation initiation factor 2 alpha kinase 2)
- ERAP2 (endoplasmic reticulum aminopeptidase 2)
- FGL2 (fibrinogen like 2)
- FOSL1 (FOS like 1, AP-1 transcription factor subunit)
- GBP1 (guanylate binding protein 1)
- GBP2 (guanylate binding protein 2)
- GCH1 (GTP cyclohydrolase 1)
- GSAP (gamma-secretase activating protein)
- GZMA (granzyme A)
- HCP5 (HLA complex P5)
- HERC5 (HECT and RLD domain containing E3 ubiquitin protein ligase 5)
- HERC6 (HECT and RLD domain containing E3 ubiquitin protein ligase family member 6)
- HLA-B (major histocompatibility complex, class I, B)
- HLA-C (major histocompatibility complex, class I, C)
- HLA-DMA (major histocompatibility complex, class II, DM alpha)
- HLA-DMB (major histocompatibility complex, class II, DM beta)
- HLA-DPA1 (major histocompatibility complex, class II, DP alpha 1)
- HLA-DPB1 (major histocompatibility complex, class II, DP beta 1)
- HLA-DQA1 (major histocompatibility complex, class II, DQ alpha 1)
- HLA-DQB1 (major histocompatibility complex, class II, DQ beta 1)
- HLA-DRA (major histocompatibility complex, class II, DR alpha)
- HLA-DRB1 (major histocompatibility complex, class II, DR beta 1)
- HLA-DRB6 (major histocompatibility complex, class II, DR beta 6 (pseudogene))
- HLA-E (major histocompatibility complex, class I, E)
- HLA-F (major histocompatibility complex, class I, F)
- HLA-G (major histocompatibility complex, class I, G)
- ICAM1 (intercellular adhesion molecule 1)
- IDO1 (indoleamine 2,3-dioxygenase 1)
- IFI16 (interferon gamma inducible protein 16)
- IFI27 (interferon alpha inducible protein 27)
- IFI30 (IFI30 lysosomal thiol reductase)
- IFI35 (interferon induced protein 35)
- IFI44 (interferon induced protein 44)
- IFI44L (interferon induced protein 44 like)
- IFI6 (interferon alpha inducible protein 6)
- IFIH1 (interferon induced with helicase C domain 1)
- IFIT1 (interferon induced protein with tetratricopeptide repeats 1)
- IFIT2 (interferon induced protein with tetratricopeptide repeats 2)
- IFIT3 (interferon induced protein with tetratricopeptide repeats 3)
- IFIT5 (interferon induced protein with tetratricopeptide repeats 5)
- IFITM1 (interferon induced transmembrane protein 1)
- IFITM2 (interferon induced transmembrane protein 2)
- IGHM (immunoglobulin heavy constant mu)
- IGL (immunoglobulin lambda locus)
- IL15 (interleukin 15)
- IL32 (interleukin 32)
- INPP1 (inositol polyphosphate-1-phosphatase)
- INSIG1 (insulin induced gene 1)
- IRF1 (interferon regulatory factor 1)
- IRF7 (interferon regulatory factor 7)
- IRF9 (interferon regulatory factor 9)
- ISG15 (ISG15 ubiquitin like modifier)
- ISG20 (interferon stimulated exonuclease gene 20)
- JAK2 (Janus kinase 2)
- KDM5D (lysine demethylase 5D)
- LAMP3 (lysosome associated membrane protein 3)
- LAP3 (leucine aminopeptidase 3)
- LGALS3BP (galectin 3 binding protein)
- LGMN (legumain)
- MICB (MHC class I polypeptide-related sequence B)
- MX1 (MX dynamin like GTPase 1)
- MX2 (MX dynamin like GTPase 2)
- NMI (N-myc and STAT interactor)
- OAS1 (2'-5'-oligoadenylate synthetase 1)
- OAS2 (2'-5'-oligoadenylate synthetase 2)
- OAS3 (2'-5'-oligoadenylate synthetase 3)
- OASL (2'-5'-oligoadenylate synthetase like)
- PARP12 (poly(ADP-ribose) polymerase family member 12)
- PDE4B (phosphodiesterase 4B)
- PLAAT4 (phospholipase A and acyltransferase 4)
- PLSCR1 (phospholipid scramblase 1)
- PMAIP1 (phorbol-12-myristate-13-acetate-induced protein 1)
- PRF1 (perforin 1)
- PSMB10 (proteasome 20S subunit beta 10)
- PSMB8 (proteasome 20S subunit beta 8)
- PSMB9 (proteasome 20S subunit beta 9)
- PSME1 (proteasome activator subunit 1)
- PSME2 (proteasome activator subunit 2)
- RARRES1 (retinoic acid receptor responder 1)
- RFX5 (regulatory factor X5)
- RIGI (RNA sensor RIG-I)
- RSAD2 (radical S-adenosyl methionine domain containing 2)
- RTP4 (receptor transporter protein 4)
- SAMD9 (sterile alpha motif domain containing 9)
- SAMHD1 (SAM and HD domain containing deoxynucleoside triphosphate triphosphohydrolase 1)
- SCD (stearoyl-CoA desaturase)
- SCYL3 (SCY1 like pseudokinase 3)
- SECTM1 (secreted and transmembrane 1)
- SERPINA3 (serpin family A member 3)
- SERPINB9 (serpin family B member 9)
- SERPING1 (serpin family G member 1)
- SOCS1 (suppressor of cytokine signaling 1)
- SOD2 (superoxide dismutase 2)
- SP110 (SP110 nuclear body protein)
- STAT1 (signal transducer and activator of transcription 1)
- TAP1 (transporter 1, ATP binding cassette subfamily B member)
- TNFAIP2 (TNF alpha induced protein 2)
- TNFAIP6 (TNF alpha induced protein 6)
- TNFSF10 (TNF superfamily member 10)
- TRIM22 (tripartite motif containing 22)
- TYMP (thymidine phosphorylase)
- UBA7 (ubiquitin like modifier activating enzyme 7)
- UBE2L6 (ubiquitin conjugating enzyme E2 L6)
- USP18 (ubiquitin specific peptidase 18)
- VCAM1 (vascular cell adhesion molecule 1)
- WARS1 (tryptophanyl-tRNA synthetase 1)
- XAF1 (XIAP associated factor 1)

Down-regulated or lower (162):
GPX4, ABCC3, GPR183, CTTN, FGF9, JAG2, GPM6B, UBQLN2, CA12, DERA, CEACAM5, DNAJB6, SLC7A5, IL6R, S100A2, ID4, ATG3, GSE1, TSPAN7, VAT1, KRT81, BSG, IGSF3, ERBB3, COL7A1,
DDIT4, COL4A6, SERINC5, DMD, PLCG1, BASP1, IVNS1ABP, CHGB, FTH1, WFDC1, ITPR3, SLC26A2, IMPA2, TXNRD1, ENO2, FLNA, KCNMA1, CD36, EREG, CEBPA, PCP4, GPR137B, SCEL, MAP1B, CHST2,
BDH1, TREM1, SOX4, RGS13, AKR1C3, VEGFA, CXCL5, HILPDA, SYBU, TOB1, IGFBP4, IFRD1, FHOD3, AHNAK2, IGFBP6, COL4A5, S100A8, ASCL1, ZFAND5, CDA, TAX1BP3, DBN1, AOC1, WNT5A, HEPH,
CD24, CKB, TSC22D3, ID1, NCOR2, SPRR1B, LTBP3, SLC16A1, UQCR11, RETREG1, PFN2, POLR1D, CDH1, PYGB, SCN3A, ST3GAL5, DDC, CLDN8, FAM13A, CUX1, AMIGO2, ACTC1, SORL1, DIO2, CD200,
IGFBP3, RASA4, DSP, ZBTB20, GALNT14, KRT7, PBXIP1, HMGB3, HEY1, PLEKHA5, MUC5B, ID3, NFIL3, ZMIZ1, FCGBP, PAK6, SLC39A8, PRKDC, SLC6A8, SPINK1, QPCT, NAV2, MLLT11, SMC1A, NCAM1,
CXCL14, TRAPPC3, DNAJC7, TLE1, FBN2, PRKCA, AKAP1, NDRG1, PALLD, IRS2, TCF3, SLC39A14, F13A1, CRYAB, HPGD, HMOX1, EXT1, ZNF586, CBX1, SH2B2, DUSP1, TGIF1, DHRS11, F12, KIAA0753,
KRT6A, SIK1, KIF5C, SPINT2, LAMB1, CYP3A5, NPIPB3, MAOA, CPD, FXYD6, SPINK5, MME
